Organism: Homo sapiens
Source: Harmonizome dataset Tahoe Therapeutics Tahoe 100M Perturbation Atlas
Set type: drug perturbation
Association: gene-drug perturbation associations by differential expression of gene following drug perturbation
Measurement: gene expression by RNA-seq

Increased expression (100):
VIM HSP90AB1 NPM1 HNRNPA1 ERRFI1 EEF2 PABPC1 ANXA1 HSPA8 EIF4G1 PTGES3 EIF4B MACF1 SCD CANX KDM3A HNRNPA2B1 UBC MYL12B AREG RSL1D1 TPI1 S100A6 RPL7 MYL12A
NDUFV2 SERPINB2 EHBP1 BIRC6 CPNE1 DYNC1H1 SPTBN1 PDK4 AKAP12 DSPP ASPH YEATS2 USP9X ALMS1 SLC2A3 AGAP1 RPS4X RPL4 STIP1 SERINC1 MKI67 PGK1 TNRC6B PSMD2 HNRNPR
HDLBP HNRNPD VCAN CUBN NOP2 TRIO RPL13A EGLN1 PTMA GFPT1 NACA GABARAPL1 RAB10 RPL14 EIF1 TAF15 EHBP1L1 CMIP RPRD1A TXNRD1 CNBP FGFR1 MYH9 PRKCE FLNA
RPL36A EEF1G MYL6 RALY APP CHD4 RPS3 LDHA DNAJC5 RPS23 CRIM1 RPL27A HNRNPUL2 CSNK1A1 R3HDM2 SPTAN1 HSPD1 EIF4A2 ACLY RPS14 CCT4 ERC1 LMO7 IGF2BP3 RPS7

Decreased expression (100):
- NLGN1 (neuroligin 1)
- SEMA3A (semaphorin 3A)
- PDE4D (phosphodiesterase 4D)
- GAPDH (glyceraldehyde-3-phosphate dehydrogenase)
- HSP90AA1 (heat shock protein 90 alpha family class A member 1)
- DPYD (dihydropyrimidine dehydrogenase)
- SLC38A2 (solute carrier family 38 member 2)
- PCDH7 (protocadherin 7)
- SEMA3C (semaphorin 3C)
- CELF2 (CUGBP Elav-like family member 2)
- SMC4 (structural maintenance of chromosomes 4)
- ERBB4 (erb-b2 receptor tyrosine kinase 4)
- PHLDA1 (pleckstrin homology like domain family A member 1)
- TEAD1 (TEA domain transcription factor 1)
- TENM3 (teneurin transmembrane protein 3)
- EGR1 (early growth response 1)
- PDGFC (platelet derived growth factor C)
- PFN1 (profilin 1)
- SMURF2 (SMAD specific E3 ubiquitin protein ligase 2)
- POTEF (POTE ankyrin domain family member F)
- LRRTM4 (leucine rich repeat transmembrane neuronal 4)
- DST (dystonin)
- TSC22D2 (TSC22 domain family member 2)
- CCNL1 (cyclin L1)
- TMSB10 (thymosin beta 10)
- ECT2 (epithelial cell transforming 2)
- ZBTB20 (zinc finger and BTB domain containing 20)
- ROBO2 (roundabout guidance receptor 2)
- CCN2 (cellular communication network factor 2)
- ZSWIM6 (zinc finger SWIM-type containing 6)
- USP34 (ubiquitin specific peptidase 34)
- ALDH1A1 (aldehyde dehydrogenase 1 family member A1)
- SLC7A11 (solute carrier family 7 member 11)
- ANKS1B (ankyrin repeat and sterile alpha motif domain containing 1B)
- CCND1 (cyclin D1)
- RANBP17 (RAN binding protein 17)
- TBL1XR1 (TBL1X/Y related 1)
- PRR16 (proline rich 16)
- RIMS2 (regulating synaptic membrane exocytosis 2)
- DCBLD2 (discoidin, CUB and LCCL domain containing 2)
- PSME4 (proteasome activator subunit 4)
- MAP1B (microtubule associated protein 1B)
- CHD1 (chromodomain helicase DNA binding protein 1)
- EDARADD (EDAR associated via death domain)
- UAP1 (UDP-N-acetylglucosamine pyrophosphorylase 1)
- RTN4 (reticulon 4)
- ZNF207 (zinc finger protein 207)
- ITGBL1 (integrin subunit beta like 1)
- SKIL (SKI like proto-oncogene)
- NFE2L2 (NFE2 like bZIP transcription factor 2)
- CENPF (centromere protein F)
- ADGRG6 (adhesion G protein-coupled receptor G6)
- NRXN3 (neurexin 3)
- GOLGA4 (golgin A4)
- NF1 (neurofibromin 1)
- HELLS (helicase, lymphoid specific)
- TAF1D (TATA-box binding protein associated factor, RNA polymerase I subunit D)
- HDAC9 (histone deacetylase 9)
- IARS1 (isoleucyl-tRNA synthetase 1)
- VMP1 (vacuole membrane protein 1)
- CRISPLD1 (cysteine rich secretory protein LCCL domain containing 1)
- RPL37A (ribosomal protein L37a)
- PPDPF (pancreatic progenitor cell differentiation and proliferation factor)
- RAB7A (RAB7A, member RAS oncogene family)
- QKI (QKI, KH domain containing RNA binding)
- CDH12 (cadherin 12)
- TUBA1B (tubulin alpha 1b)
- ASH1L (ASH1 like histone lysine methyltransferase)
- ITGB1 (integrin subunit beta 1)
- NABP1 (nucleic acid binding protein 1)
- NOP58 (NOP58 ribonucleoprotein)
- HMGA1 (high mobility group AT-hook 1)
- BDP1 (BDP1 general transcription factor IIIB subunit)
- PCM1 (pericentriolar material 1)
- SREK1 (splicing regulatory glutamic acid and lysine rich protein 1)
- POLR2A (RNA polymerase II subunit A)
- IGF2BP2 (insulin like growth factor 2 mRNA binding protein 2)
- TNPO1 (transportin 1)
- THOC2 (THO complex subunit 2)
- HMGB1 (high mobility group box 1)
- BRD2 (bromodomain containing 2)
- CALD1 (caldesmon 1)
- CNRIP1 (cannabinoid receptor interacting protein 1)
- NEGR1 (neuronal growth regulator 1)
- TAS2R14 (taste 2 receptor member 14)
- BCLAF1 (BCL2 associated transcription factor 1)
- ZFR (zinc finger RNA binding protein)
- DTNA (dystrobrevin alpha)
- WWC2 (WW and C2 domain containing 2)
- ERBIN (erbb2 interacting protein)
- U2SURP (U2 snRNP associated SURP domain containing)
- MATR3 (matrin 3)
- NFAT5 (nuclear factor of activated T cells 5)
- TEAD4 (TEA domain transcription factor 4)
- CEP290 (centrosomal protein 290)
- FCHSD2 (FCH and double SH3 domains 2)
- TGM2 (transglutaminase 2)
- KPNA4 (karyopherin subunit alpha 4)
- TBCA (tubulin folding cofactor A)
- EIF5B (eukaryotic translation initiation factor 5B)

Gene set: Crizotinib (hydrochloride)_A-427
Crizotinib (hydrochloride) perturbation in A-427 cell line (Tahoe Therapeutics)
